BRD-K41009039
Homo sapiens, Harmonizome dataset LINCS L1000 CMAP Chemical Perturbation Consensus Signatures

Set type: small molecule perturbation
Association: gene-small molecule associations by differential expression of gene following small molecule perturbation
Measurement: gene expression by L1000 assay

Increased expression (294):
PDHX, LIMK2, CLDN11, SREBF1, CYB561, PRPH2, TAF6L, CBARP, ABO, DOT1L, DKK2, CRYGC, MSC, TNFRSF8, C22orf31, FANCE, MYH13, ARTN, ADGRB2, CBX2, NBR2, NMUR1, RBPJL, FDXR, SEMA6B,
ACVRL1, POU5F1B, SLC9A3, MRPL41, DHX58, SLC6A7, MAP3K12, PECR, SSTR1, NR1H2, SRY, AANAT, RAB21, BPHL, ASIC2, LSP1, EDN2, KMT2D, SNCG, RAB40C, CAMK4, DAGLA, RNASEH1, MXD3, GP9,
SLC35H1, FFAR2, LPAL2, COMMD9, KRT83, BCL2L10, CDH8, ONECUT1, DOC2B, STMN3, WNT7A, ADGRE1, SLC13A4, LENEP, DUSP21, MRPS18A, PRR15L, LRRC3, SAMD4B, AAAS, CLCN2, CFP, TRPV4, DHODH, PIWIL2,
DPPA4, OSGEP, GAS8-AS1, ATN1, PCDH1, CCDC134, IL18BP, ZNRD2, G6PC3, EFCC1, MTX2, ANXA9, ETV4, RHO, SCARB1, OR2C1, EBI3, NPPC, APBB3, S1PR4, GABRE, CST5, POU5F1P3, FBXO24, MLLT1,
ERAP2, EXOSC9, SBNO2, DGCR6L, PCDHA5, SMAD3, PTPRU, CCDC40, EDC3, FRMD1, NDOR1, SHH, MYH4, PPCDC, GRAP2, ZNRF4, H1-1, SEM1, LILRA1, ALX4, PGS1, MBL1P, SHANK1, ADGRL1, ZMAT3,
CTAG2, CAVIN2, MRM1, PLEKHH3, OXT, GJA3, GSDMD, ERGIC2, KCNG2, APOBEC3C, VIPR1, OR51E2, ALPI, PDE6A, PPCS, KCNQ4, HPS5, OR2H1, LMX1B, CCAR2, PCDHA3, ZSCAN2, VENTX, ATG3, CACNA1E,
SLC35A5, GRAP, ZNF544, GNMT, USP9Y, GJA8, TONSL, EFNA5, DDIT3, HIC1, MRPL2, RLBP1, STON1, FGF8, CELP, FARS2, HOXA6, SPMAP2, PMS2P4, PLA2G2E, NVL, ERI3, REM1, IL12A, ANGPTL8,
AGER, PDE6G, FOXB1, UTF1, F2RL2, PLEKHJ1, TREH, KDM8, MTNR1B, PITX3, UPB1, CETN3, GABRA5, HOXB8, GAMT, FRS3, PRRG3, NEUROG3, HCG9, PIDD1, PLA2G6, IVD, RARA, ABCD1, MECR,
EEF1AKMT2, CDX4, DCAF15, EDN1, ARFRP1, ACOT8, ADISSP, FRMPD1, TRMT2A, OPRL1, CEND1, NEUROG2, SPAG7, HEYL, TEDC2, PLD2, NEK3, THAP7, TNNI2, FAM174B, HTR1A, SMARCE1, MEIS1, PRKCG, MYRF,
KANSL3, FUT1, PGPEP1, MRPL11, PSPN, HESX1, ACTL7A, EPB41L1, PLXNB3, DELE1, AMDHD2, TMEM131L, NPTXR, TAPT1, TNFSF4, MUC16, TNFRSF4, RAPGEF3, PCDHB6, H3-4, LDB1, FOXD2, APOA4, PRKACA, CBY1,
CHMP6, CABP2, PTGIR, EPHA1, CA6, SNN, HAPLN2, FFAR3, AMH, DNAJB5, PPIL6, PKD1L1-AS1, PPP1R37, NRL, PML, MRPS7, TLX2, NOS1, B4GALT7, EEF1B2, CRYBA4, TOE1, SEMA3B, SEMA7A, HOXB1,
PYY2, CACNA1F, NT5C, GALK1, NDST1, ZBTB24, TARS2, SEPTIN8, APOBEC3F, POU4F3, CPLANE2, PDCD1, GADD45G, PCIF1, MYCNOS, PREP, SESN1, ST3GAL2, SLC34A2

Decreased expression (186):
PAPPA2, GRIA2, FCHSD2, PHF8, RRN3, SPP1, ZBTB43, MED17, ZNF274, DIP2C, NFIL3, BPGM, CROCCP3, ARHGEF12, SALL1, JAG1, IQCK, NPC1, CSF2, EIF2AK3, MATCAP2, BAMBI, GEM, DUSP4, KLF2,
STAM, KLHL21, TXNRD1, CALCOCO2, EGLN1, MAPKAPK2, ITGAM, FMOD, SLC39A14, MMP13, PPP1R3C, HINFP, PHYH, NFASC, ITCH, CD84, NAV2, BMI1, CCNB1IP1, COXFA4L2, CPD, ITM2B, LYN, RAB27A, GSTM4,
ZNF468, CSF1, WDR19, M6PR, VLDLR, CISH, RNMT, TPP1, NRIP3, ZSCAN32, SOCS6, PICALM, LTF, RNF128, MAGI2, ZNF506, APLP2, ACO1, CDCP1, TM9SF2, MCF2L, CEBPB, MMP8, REN, XYLT1,
CNPPD1, SEC16A, RAB7A, STAU1, ZNF143, TFIP11, SH3BGRL3, ZNF253, APPL1, SOX9, MAF, SIRT7, ARCN1, PRSS8, SYNE1, TCN1, CSN1S1, DGKD, ALOX5AP, SDCBP, ELAPOR1, LGR5, B4GALT3, RP2, GSPT1,
GNE, GRAMD4, NCAM1, LHFPL6, HEXIM1, GPM6B, EIF3F, STXBP1, MFAP3L, MAP3K8, FAM3C, CTSB, NCOA3, H2BC12, TENT5A, GAN, TATDN2, MMP1, SORBS2, HERC3, PARP8, TMEM51, BNIP3, ZBTB40, YARS1,
BACH2, STIM1, FBXO42, SETBP1, PLOD2, UBAP1, RHCE, MYO6, HEY1, COL8A2, WDFY3, TOM1L1, ADARB1, SHANK2, THBD, USP47, SNX3, RHOA, EGFR, LIPG, ZKSCAN5, HYOU1, CPQ, TOP1, NFKBIA,
LPIN2, NPC2, PTPRE, CA2, MET, P4HA2, HLA-DQA1, MAP3K5, RPS25, CMPK1, IKBKB, RMC1, TGFA, SNIP1, WEE1, MSN, IL17RB, PPP2R3A, CTNS, GTF2E2, MAP2K1, ZBTB5, RELN, JAK1, ZFX,
DDAH1, GLRB, FARP1, CAMP, BCL2, KIAA0930, STX3, PFKFB2, NEK11, SEC24B, SKIC2
